ROS1
Homo sapiens, Harmonizome dataset LINCS L1000 CMAP CRISPR Knockout Consensus Signatures

ROS proto-oncogene 1 , receptor tyrosine kinase. This proto-oncogene, highly-expressed in a variety of tumor cell lines, belongs to the sevenless subfamily of tyrosine kinase insulin receptor genes. The protein encoded by this gene is a type I integral membrane protein with tyrosine kinase activity. The protein may function as a growth or differentiation factor receptor. [provided by RefSeq, Jul 2008] (NCBI Entrez Gene Database, 6098)

Link: https://ncbi.nlm.nih.gov/gene/6098
Set type: gene perturbation
Association: gene-gene associations by differential expression of gene A following perturbation of gene B
Measurement: gene expression by L1000 assay

Increased expression (250):
MAP7, CXCL14, S100P, STK10, RNF128, NEBL, AZGP1, ECM1, DLK1, TUBB2B, PELI1, RPS4Y1, SPRY2, INHBA, SPINK1, RFTN1, KRT23, KCNJ16, HSPA1A, OXTR, TCTA, AOC1, TMEM176A, RRAGD, MMP1,
RGS1, TMEM176B, PERP, QPCT, GCH1, SUPV3L1, GPX2, GPR137B, CD58, RET, BMP2, MME, ETFB, TIMP3, AK1, PLS3, AGT, SEMA5A, LRRC17, ABCB1, TSPAN12, FMO1, TNFAIP6, HMGCS2, WIPI1,
PARP12, SWAP70, CYP2J2, CEMIP, NDRG1, ASCL1, BBOX1, CALB1, STAT1, BGN, TESC, FILIP1L, HSPA2, BAMBI, IFI27, CDH1, MB, VGLL4, KRT14, CD81, CHAC1, TAC1, RTN2, MKNK2, ALDH8A1,
MYO6, IFRD2, ADD3, NMRK1, PPP2R5E, MFAP3L, HEY1, MSLN, PTPRN2, MICAL1, SLC67A1, SPATA20, DDIT4, AKIRIN1, PHLDA1, SERPINI1, PAH, KRAS, BTF3P11, KLF10, KLF5, GOLGA8H, RGCC, KLF2, IRAK1,
ZNF91, CSNK1E, PPIF, FOXJ3, SCG5, ABHD2, STX7, TNFRSF21, DIPK1A, TBC1D4, MVP, SPRY4, DIO1, TUBA4A, CAPRIN2, TCN1, PLXNC1, EPCAM, RHOBTB3, MARCKS, ATOX1, ABAT, KLF9, TIPARP, RXYLT1,
OSBPL9, MARCKSL1, ALB, PAWR, GADD45A, KLHL41, IFRD1, BCAP31, SNCA, WDR45, P4HA2, CLDN3, HMOX1, ID3, KIF1A, PPP1R15A, CLDN10, SCGB2A1, ISG20, AREG, TNNT1, PCSK1N, BAG3, DACH1, COL17A1,
PCCA, TSPAN13, LXN, ARPC1B, MOSPD1, PKN1, CMTM6, DDX42, TRIM22, OAS1, CDKN1A, CAPN3, PFKM, TLK2, C2CD5, CCN2, TNNI2, GALNT3, RNF13, NFKBIA, KCNK12, CDK17, NEFM, LAMC2, NOX4,
MMP3, MBNL2, TSPAN8, EIF2AK3, TNIP1, IER5, PRSS8, TXNDC9, BEX3, SPATS2L, PON2, NR4A1, PPP2R2B, PLIN2, CAPN6, GALNT6, AKR1C2, PHLDA2, XPNPEP1, LGALS3BP, KLF6, SH3YL1, PAM, HSPB1, AKR1C1,
AUTS2, WWTR1, RCAN1, SCNN1A, PMP2, WARS1, HSPB8, TNFRSF10B, LUM, NAMPT, SIK1, ITSN2, IER3, SERPINA1, PABPC3, GGH, TWIST1, EFNA1, SLC18A1, PPP1R16B, IL32, ATP6V0E1, HCRTR1, CNTN1, PPM1H,
IL20RA, TNFAIP3, CXCL12, SMPDL3A, PRG2, NCF1C, SGCE, CCND3, COL4A3, FERMT1, TNNC1, PRKD3, SRPX, PROM1, EDN1, ID1, THBS4, ICA1, BMP7, SPINT1, LIMCH1, EOLA2, DCN, ASPN, SDC1

Decreased expression (250):
CFD, RARRES1, CRIP1, TGM2, KIF20A, SRC, NELL2, ENO2, CD40, KMO, MCOLN1, ADAMTS1, DEFB1, CCNB1, PBX1, SAMHD1, XIC, CCR2, DMXL2, VTCN1, LMNB1, NELL1, GDE1, DPYD, EFEMP1,
F13A1, FGFR2, DMBT1, CSTA, LGALS13, SAP30, CAV1, SPART, PARP1, CYP1B1, HLA-DQA1, ATP6V0E2, TNC, AP1S2, ACTG2, PRKAG2, PRKCB, COL4A5, ASPM, CYBB, PGD, POLG2, CDK2, CASP10, HSD11B1,
NCAPD3, HOXB2, SDC2, KIF23, DAPK1, TIMELESS, CCP110, FCER1G, ACLY, EIF5A, FADS1, EVI2A, NMU, HOXB6, HMGCS1, H2AZ2, CA2, KCTD12, SLC1A3, PPP3CB, EMP3, PBK, FCER1A, ZNF217, S100A9,
MAOA, DHRS3, APLP2, NRGN, AKR1B10, NIBAN1, ATG5, GTPBP8, WFDC2, ADA, JCHAIN, CARMIL1, HLA-DRA, ADH1B, SFTPC, OSMR, CLCA4, CLU, FEZ1, RDX, ALDH1A2, MEIS1, WNT5A, RRM2, ATP2B4,
TSPAN7, UBE2H, HOXC6, SERPINB2, ACAT2, ABCF1, CCR1, ALDH7A1, SOAT1, CD93, C7, KRT7, CKS1B, PNMA8A, PRC1, SCARA3, KIF1B, AXL, ANP32A, RERE, NAGA, MRTFB, LRIG1, GCNT3, CMAHP,
CLEC10A, NOTCH3, RANBP1, CENPF, MDFIC, MAD2L1, DHRS9, FCGR2B, CASP1, BMI1, CASP8, CDC42, PHACTR4, NUSAP1, FAM171A1, CNN3, TPM2, CDH6, CST6, NUDT11, DEGS1, PRKCA, SLC16A1, GLIPR1, TMSB15A,
ANPEP, KRT17, HELLS, SERPING1, COLEC12, C3, REG1A, PAPSS1, AGR2, ALCAM, COG5, CNPY3, DLGAP5, RTN1, MPDZ, TENT4A, KRT13, PSIP1, NCF2, NPTXR, ESR1, CCN5, CHRDL1, UBE3C, PLP2,
SUSD4, LRP8, VKORC1, UPK1B, INA, PLCB1, NETO2, CSGALNACT1, GET1, CCL8, REG3A, TMEM14B, CLEC5A, PIP4K2A, ACACA, HLA-DRB1, NUP205, GCLM, EZH2, ANP32E, EMP1, YWHAB, SOX17, SSX1, AKR1B1,
CTNNAL1, NXN, CD1E, CDKN2C, COL15A1, CCL13, FASN, CFLAR, KRT19, RTN3, CSRP3, PPP3CA, KLRB1, NTS, CD1C, CHKB, MAOB, MGST3, MAFB, AURKA, NVL, ACKR1, AFF1, CCR5, DRC9,
B3GNT1, CS, GLYR1, ZEB2, KYNU, HIC2, PEA15, ST6GALNAC5, SHROOM2, AHNAK, FNBP1, RHOA, PAFAH1B1, ITGAE, R3HDM2, CHEK1, SRP72, NOTCH2, TNFAIP8, ESYT1, SCGB1A1, EYA2, CPA3, GREB1, ZNF557
